Organism: Homo sapiens
Source: Enrichr library LINCS L1000 Chem Pert
Set type: genes differentially expressed after treatment with a drug or compound
Resource: https://clue.io/

Up-regulated or higher (44):
- GDI2 (GDP dissociation inhibitor 2)
- CDH2 (cadherin 2)
- CASP8 (caspase 8)
- CGREF1 (cell growth regulator with EF-hand domain 1)
- DNAH3 (dynein axonemal heavy chain 3)
- HEMK1 (HemK methyltransferase 1, mitochondrial release factors N(5)-glutamine)
- FGFR4 (fibroblast growth factor receptor 4)
- ADGRB1 (adhesion G protein-coupled receptor B1)
- PARD3 (par-3 family cell polarity regulator)
- APOA1 (apolipoprotein A1)
- HBB (hemoglobin subunit beta)
- CDK10 (cyclin dependent kinase 10)
- BAHD1 (bromo adjacent homology domain containing 1)
- BBS4 (Bardet-Biedl syndrome 4)
- BAIAP3 (BAI1 associated protein 3)
- SNAP25 (synaptosome associated protein 25)
- CEP85 (centrosomal protein 85)
- POP5 (POP5 ribonuclease P/MRP subunit)
- GATA2 (GATA binding protein 2)
- SQLE (squalene epoxidase)
- GHRHR (growth hormone releasing hormone receptor)
- GNAT1 (G protein subunit alpha transducin 1)
- ATP4B (ATPase H+/K+ transporting subunit beta)
- ARMH3 (armadillo like helical domain containing 3)
- ECEL1 (endothelin converting enzyme like 1)
- CDC42BPA (CDC42 binding protein kinase alpha)
- ETV6 (ETS variant transcription factor 6)
- FERMT2 (FERM domain containing kindlin 2)
- SPP1 (secreted phosphoprotein 1)
- CAMK2B (calcium/calmodulin dependent protein kinase II beta)
- H4C4 (H4 clustered histone 4)
- GCAT (glycine C-acetyltransferase)
- SLC22A5 (solute carrier family 22 member 5)
- KLHDC8A (kelch domain containing 8A)
- SRGN (serglycin)
- ARHGAP33 (Rho GTPase activating protein 33)
- BCL7B (BAF chromatin remodeling complex subunit BCL7B)
- UTP25 (UTP25 small subunit processome component)
- CEP104 (centrosomal protein 104)
- DEFB1 (defensin beta 1)
- B4GALT3 (beta-1,4-galactosyltransferase 3)
- PMEPA1 (prostate transmembrane protein, androgen induced 1)
- GOLPH3 (golgi phosphoprotein 3)
- FPR3 (formyl peptide receptor 3)

Down-regulated or lower (78):
- ADARB1 (adenosine deaminase RNA specific B1)
- ADCK2 (aarF domain containing kinase 2)
- ADRB3 (adrenoceptor beta 3)
- ALOX5AP (arachidonate 5-lipoxygenase activating protein)
- ALX3 (ALX homeobox 3)
- APOE (apolipoprotein E)
- ARF6 (ARF GTPase 6)
- ARHGAP25 (Rho GTPase activating protein 25)
- ARL2BP (ARF like GTPase 2 binding protein)
- ARPC2 (actin related protein 2/3 complex subunit 2)
- ASMTL (acetylserotonin O-methyltransferase like)
- ASS1 (argininosuccinate synthase 1)
- ATP2B2 (ATPase plasma membrane Ca2+ transporting 2)
- AVEN (apoptosis and caspase activation inhibitor)
- BDH2 (3-hydroxybutyrate dehydrogenase 2)
- CDC14A (cell division cycle 14A)
- CDC14B (cell division cycle 14B)
- CNMD (chondromodulin)
- CNOT3 (CCR4-NOT transcription complex subunit 3)
- COL10A1 (collagen type X alpha 1 chain)
- COPS7B (COP9 signalosome subunit 7B)
- COPS8 (COP9 signalosome subunit 8)
- CTBP2 (C-terminal binding protein 2)
- CTNNA1 (catenin alpha 1)
- DTX2 (deltex E3 ubiquitin ligase 2)
- DYNC1LI2 (dynein cytoplasmic 1 light intermediate chain 2)
- ENPP1 (ectonucleotide pyrophosphatase/phosphodiesterase 1)
- EPS8 (EGFR pathway substrate 8, signaling adaptor)
- EZH2 (enhancer of zeste 2 polycomb repressive complex 2 subunit)
- FAM120A (family with sequence similarity 120 member A)
- GATA3 (GATA binding protein 3)
- HBS1L (HBS1 like translational GTPase)
- HMOX1 (heme oxygenase 1)
- HSPG2 (heparan sulfate proteoglycan 2)
- HUNK (hormonally up-regulated Neu-associated kinase)
- HUS1 (HUS1 checkpoint clamp component)
- ID4 (inhibitor of DNA binding 4)
- IGFBP1 (insulin like growth factor binding protein 1)
- IGHM (immunoglobulin heavy constant mu)
- IPO7 (importin 7)
- ITGA2B (integrin subunit alpha 2b)
- ITGB3 (integrin subunit beta 3)
- ITIH4 (inter-alpha-trypsin inhibitor heavy chain 4)
- ITSN1 (intersectin 1)
- KIFC3 (kinesin family member C3)
- KRT31 (keratin 31)
- LAMB4 (laminin subunit beta 4)
- LPCAT4 (lysophosphatidylcholine acyltransferase 4)
- NCAPD2 (non-SMC condensin I complex subunit D2)
- NENF (neudesin neurotrophic factor)
- NPBWR2 (neuropeptides B and W receptor 2)
- NPEPL1 (aminopeptidase like 1)
- NPM1 (nucleophosmin 1)
- NPM3 (nucleophosmin/nucleoplasmin 3)
- NPRL3 (NPR3 like, GATOR1 complex subunit)
- NR0B1 (nuclear receptor subfamily 0 group B member 1)
- NR0B2 (nuclear receptor subfamily 0 group B member 2)
- NR2F6 (nuclear receptor subfamily 2 group F member 6)
- NR4A3 (nuclear receptor subfamily 4 group A member 3)
- NRG1 (neuregulin 1)
- NRP1 (neuropilin 1)
- PKLR (pyruvate kinase L/R)
- PLP2 (proteolipid protein 2)
- PMP22 (peripheral myelin protein 22)
- PMPCA (peptidase, mitochondrial processing subunit alpha)
- PNLIPRP2 (pancreatic lipase related protein 2 (gene/pseudogene))
- RARB (retinoic acid receptor beta)
- REEP4 (receptor accessory protein 4)
- RREB1 (ras responsive element binding protein 1)
- SOS2 (SOS Ras/Rho guanine nucleotide exchange factor 2)
- ST3GAL6 (ST3 beta-galactoside alpha-2,3-sialyltransferase 6)
- SYNRG (synergin gamma)
- TBC1D1 (TBC1 domain family member 1)
- TCF12 (transcription factor 12)
- TCFL5 (transcription factor like 5)
- WNT7A (Wnt family member 7A)
- WSB2 (WD repeat and SOCS box containing 2)
- ZNF862 (zinc finger protein 862)

Set: CPC002 HCC515 24H-dppe fumarate-10.0
